Organism: Homo sapiens
Source: Enrichr library RNAseq Automatic GEO Signatures Human
Set type: genes differentially expressed between conditions of a GEO RNA-seq study

Up-regulated or higher (250):
CSTF2T EPS8L2 MTHFD2 DLG5 PALLD LRP11 HMMR IFITM2 LMNA HEATR5A ACADVL RCN1 EIF3H RPS20 ACBD3 PLP2 PTK7 ACAT2 DSG2 DDR1 PNPLA2 GPR107 SMCR8 WDR45B GOT1
TMEM184B LAMA5 FXR1 ACOT2 IFITM1 LGALS3BP HLA-C RIC8A VAT1 TMBIM1 CNN2 CRYBG1 ATP5PO GGT6 SACK1D DUSP3 CTDSPL CYP1B1 NIPSNAP2 MYBL1 TXNRD1 ERLIN2 NEK9 PHF19 CRACR2B
LZTS2 PEA15 LIMA1 FHL2 AKAP10 SAT1 SLC4A7 CDK16 SGK3 MKNK2 SPINT1 UBE2L6 CLDN4 ANLN PEX6 CD46 BKGD LIMK2 HDAC5 NDUFB5 DERA TENM3 CA8 OPTN TRIM16L
HLA-B SNX19 LRRC37A4P EHHADH CPD POLR2H SNAP47 NPEPPS EIF4A2 IER3 ERLIN1 SCML2 ACAT1 JUP MRPL43 OLFML3 RAB11FIP1 EZR MGP LRIG1 PTGR1 ALDH3A2 COASY PPP2R5A RAB11FIP4
PDZD2 MAGED1 LGALS1 TTC39A RNPEP NNT PAK1 TTC38 EPAS1 ALDOC CLDN3 PRKAG1 ENAH EIF4G1 TENT5B AHNAK2 CRAT ANXA2 DHTKD1 EXPH5 GSDMD OSBP SULF1 GNB4 GGPS1
PTTG1 MARCHF8 SPAG5 PGR TGFBR1 LGR4 LURAP1L NEK2 PARG SLC7A5 EFEMP1 CAPN2 DMPK SIGMAR1 HYLS1 IMPDH2 ACSL1 MCCC1 CRIM1 TOP3A SSRP1 RBCK1 SORL1 RNF10 TSNAX
RPL23 IRF6 MAPK13 SDHD SUN2 SCNN1A CENPF BST2 SLC35F2 TM7SF2 LAMB1 CASC3 POLDIP2 CADM1 TMC6 INTS1 EIF3M VCL NBL1 ADIRF RNH1 ENPP5 CEP70 MYH9 FAM131A
SELENOP CNOT12 ARHGEF2 ALDH2 DPP7 TLCD2 RDX HSD17B12 YAP1 SPTBN2 AURKA RPS6KC1 TMEM245 PIM2 NEURL1B UNC13D ADAM9 NUPR1 SFXN2 DGKZ ADD3 GPX4 SIDT2 SEC24C NECTIN4
SLC3A2 ECI2 EHD1 QARS WIPI1 IL6ST CXCL12 WBP2 NDUFS2 VAV3 GSN GOLM1 HSDL2 TMT1A RPS24 SYCP2 TIMP2 TNFAIP1 STAT6 EFHD1 HIGD1A TAP1 CAPG RPL19 POGLUT3
PDCD4 TPTE PDHB ABHD14B OLFM1 ASPH MRPS16 EIF2S3 ARL6IP1 REEP6 NLRP2 LMO7 CRABP2 CD82 MT-ND3 PXMP4 ARFGEF2 PITX1 GCNT2 MYO1C EVPL AGRN DLAT PFKFB2 STAT3

Down-regulated or lower (250):
ABAT, ABCG1, ADGRV1, AKAP11, AKAP13, ALMS1, AMIGO2, AP4B1, AP4E1, APBB2, APPBP2, ARFGEF3, ARPP19, ATMIN, ATP11B, ATP1A1, ATP2B1, ATP2C2, ATP9A, ATRX, ATXN7, BCAS2, BCAS3, BCL2, BIRC6,
BMP7, BOD1, BPTF, BRCA2, BRI3BP, BRIP1, C6orf141, CASP8AP2, CCDC170, CCND1, CD276, CD47, CDH1, CDKN1A, CDYL2, CEP15, CHD2, CHD6, CHST15, CLSTN2, CLTC, COG3, COL12A1, COL18A1, COX6C,
CSDE1, DCLRE1B, DDX5, DGKH, DHRS2, DHX40, DHX9, DNAJA1, DNAJC15, DNPEP, DOCK5, DYNLT3, E2F6, EEIG2, EFR3B, EIF3B, ELF1, EPB41L5, ESYT2, EVL, FAM199X, FAM234B, FAT1, FLNA, FREM2,
FUT8, GABPB1, GAN, GTF3A, HEATR6, HELZ, HERC1, HIPK1, HMGB1, HMGN1, HNRNPAB, HSPH1, HTATSF1, ID2, IDH3A, IDS, IFITM3, IGSF3, INTS2, IRAK1, ISOC1, KIF12, KMT2C, KRT18, KRT8,
KYNU, LEO1, LONRF2, LRATD2, LRP8, LRRC58, MACF1, MAN1A2, MAPK9, MATN2, MBNL3, MBTPS1, MCFD2, MCL1, MDN1, MED13, METRN, MPHOSPH8, MSI2, MYB, MYC, MYL12A, MYL12B, MYO1B, MYO5C,
N4BP3, NAA16, NBPF26, NCOA3, NEDD4, NEO1, NHLRC2, NHP2, NPY1R, NRAS, NRIP1, NUP205, OBSL1, OSBPL8, PARD6B, PARP4, PCSK6, PDIA4, PDIA6, PDS5B, PFDN4, PFN2, PHF6, PHIP, PHLPP2,
PHTF1, PIK3R1, PKM, PLCG1, PLK2, PLXDC2, PMEPA1, POF1B, PPM1D, PRICKLE2, PRKX, PRMT6, PRR11, PRRC2C, PRSS23, PSMD6, PTPRK, RAD51C, RAP2C, RBPJ, RET, RETREG1, RFC3, RHOBTB3, RIF1,
RNF43, RNF6, RP11-382A20.3, RP11-673C5.1, RPL9P8, RPS6KB1, RSBN1, S100A14, SACK1B, SCAF11, SEC22B, SEMA3C, SEMA4C, SF3B3, SIDT1, SIKE1, SLC12A2, SLC1A5, SLC25A5, SLC38A1, SLC39A6, SLC39A8, SPEN, SPPL2A, SPTSSB,
SQLE, STAG2, STC1, STK26, SULF2, SYDE2, SYNCRIP, SYNE2, SYTL2, SYTL5, TBC1D9, TBX2, TET2, TFF1, TFPI, THBS1, THOC2, THOC7, TLK2, TMEM64, TMOD3, TMTC1, TNFRSF12A, TPBG, TPM4,
TPT1, TRIM33, TRIM37, TRMT2B, TRPM7, TSEN54, TSKU, TTF2, TUBD1, U2AF1, UBL3, UGDH, USP32, USP8, VANGL1, VMP1, VPS13B, VWA8, WDR1, XIAP, XPO4, YBX1, ZC3H13, ZMYND8, ZNF217

Set: Elucidate Function Rorc Rorgamma GSE74981 9
Study: GSE74981
